# CPC004 HCC515 6H-sirolimus-10.0

Organism: Homo sapiens
Source: Enrichr library LINCS L1000 Chem Pert
Set type: genes differentially expressed after treatment with a drug or compound
Resource: https://clue.io/

Up-regulated or higher (119):
- AASS (aminoadipate-semialdehyde synthase)
- ACO2 (aconitase 2)
- ADAP1 (ArfGAP with dual PH domains 1)
- ADCY3 (adenylate cyclase 3)
- ADCY9 (adenylate cyclase 9)
- AMDHD2 (amidohydrolase domain containing 2)
- ANP32A (acidic nuclear phosphoprotein 32 family member A)
- ANPEP (alanyl aminopeptidase, membrane)
- ANXA7 (annexin A7)
- AP3S2 (adaptor related protein complex 3 subunit sigma 2)
- APBA1 (amyloid beta precursor protein binding family A member 1)
- APOBEC3A (apolipoprotein B mRNA editing enzyme catalytic subunit 3A)
- APOBEC3B (apolipoprotein B mRNA editing enzyme catalytic subunit 3B)
- APOOL (apolipoprotein O like)
- ARFIP1 (ARF interacting protein 1)
- ARHGAP12 (Rho GTPase activating protein 12)
- ASRGL1 (asparaginase and isoaspartyl peptidase 1)
- ATF4 (activating transcription factor 4)
- AURKA (aurora kinase A)
- BABAM2 (BRISC and BRCA1 A complex member 2)
- BCAP29 (B cell receptor associated protein 29)
- BCAT2 (branched chain amino acid transaminase 2)
- BCL6 (BCL6 transcription repressor)
- BMP8A (bone morphogenetic protein 8a)
- BTBD2 (BTB domain containing 2)
- BTF3P11 (basic transcription factor 3 pseudogene 11)
- C11orf71 (chromosome 11 open reading frame 71)
- C2orf68 (chromosome 2 open reading frame 68)
- C5 (complement C5)
- CBLL1 (Cbl proto-oncogene like 1)
- CCDC144A (coiled-coil domain containing 144A)
- CCDC59 (coiled-coil domain containing 59)
- CCKBR (cholecystokinin B receptor)
- CCNB2 (cyclin B2)
- CCT8 (chaperonin containing TCP1 subunit 8)
- CDC14A (cell division cycle 14A)
- CHCHD7 (coiled-coil-helix-coiled-coil-helix domain containing 7)
- CLCN3 (Cl-/H+ antiporter 3)
- CLEC4A (C-type lectin domain family 4 member A)
- CNOT3 (CCR4-NOT transcription complex subunit 3)
- CNOT8 (CCR4-NOT transcription complex subunit 8)
- COL4A3 (collagen type IV alpha 3 chain)
- COPS2 (COP9 signalosome subunit 2)
- CRY2 (cryptochrome circadian regulator 2)
- CRYGA (crystallin gamma A)
- CYP1A2 (cytochrome P450 family 1 subfamily A member 2)
- CYP2W1 (cytochrome P450 family 2 subfamily W member 1)
- CYTH1 (cytohesin 1)
- DBP (D-box binding PAR bZIP transcription factor)
- DICER1 (dicer 1, ribonuclease III)
- DKFZP434A062 (uncharacterized LOC26102)
- DPT (dermatopontin)
- ECHDC2 (enoyl-CoA hydratase domain containing 2)
- EDA (ectodysplasin A)
- EHBP1 (EH domain binding protein 1)
- EPS8 (EGFR pathway substrate 8, signaling adaptor)
- ERG (ETS transcription factor ERG)
- ETV2 (ETS variant transcription factor 2)
- FZD1 (frizzled class receptor 1)
- GAPDH (glyceraldehyde-3-phosphate dehydrogenase)
- GCLC (glutamate-cysteine ligase catalytic subunit)
- GFI1 (growth factor independent 1 transcriptional repressor)
- GIT2 (GIT ArfGAP 2)
- GLO1 (glyoxalase I)
- GNL3L (G protein nucleolar 3 like)
- GTF2H2B (general transcription factor IIH subunit 2B (pseudogene))
- GYPA (glycophorin A (MNS blood group))
- HEATR1 (HEAT repeat containing 1)
- HIGD1B (HIG1 hypoxia inducible domain family member 1B)
- HIGD2A (HIG1 hypoxia inducible domain family member 2A)
- HS3ST3A1 (heparan sulfate-glucosamine 3-sulfotransferase 3A1)
- HSPA1L (heat shock protein family A (Hsp70) member 1 like)
- HSPH1 (heat shock protein family H (Hsp110) member 1)
- HYAL4 (hyaluronidase 4)
- IFI44L (interferon induced protein 44 like)
- IFNGR1 (interferon gamma receptor 1)
- IGHM (immunoglobulin heavy constant mu)
- IKZF1 (IKAROS family zinc finger 1)
- INF2 (inverted formin 2)
- ING1 (inhibitor of growth family member 1)
- ITGB3 (integrin subunit beta 3)
- KBTBD11 (kelch repeat and BTB domain containing 11)
- KIRREL1 (kirre like nephrin family adhesion molecule 1)
- L1CAM (L1 cell adhesion molecule)
- LAP3 (leucine aminopeptidase 3)
- LGI1 (leucine rich glioma inactivated 1)
- MELK (maternal embryonic leucine zipper kinase)
- MTMR1 (myotubularin related protein 1)
- NPAS2 (neuronal PAS domain protein 2)
- NPBWR2 (neuropeptides B and W receptor 2)
- NPHP4 (nephrocystin 4)
- NR2F6 (nuclear receptor subfamily 2 group F member 6)
- NRL (neural retina leucine zipper)
- OTUB1 (OTU deubiquitinase, ubiquitin aldehyde binding 1)
- PAGR1 (PAXIP1 associated glutamate rich protein 1)
- PCLAF (PCNA clamp associated factor)
- PLS1 (plastin 1)
- PMP22 (peripheral myelin protein 22)
- PMPCA (peptidase, mitochondrial processing subunit alpha)
- PNLIPRP2 (pancreatic lipase related protein 2 (gene/pseudogene))
- PPFIBP1 (PPFIB scaffold protein 1)
- PRAMEF11 (PRAME family member 11)
- PRCP (prolylcarboxypeptidase)
- PRDX1 (peroxiredoxin 1)
- PRNP (prion protein (Kanno blood group))
- PSORS1C2 (psoriasis susceptibility 1 candidate 2)
- PTK2B (protein tyrosine kinase 2 beta)
- RAP1GAP (RAP1 GTPase activating protein)
- RARB (retinoic acid receptor beta)
- SMNDC1 (survival motor neuron domain containing 1)
- ST3GAL6 (ST3 beta-galactoside alpha-2,3-sialyltransferase 6)
- SYT11 (synaptotagmin 11)
- TAF6 (TATA-box binding protein associated factor 6)
- TBC1D1 (TBC1 domain family member 1)
- TLR5 (toll like receptor 5)
- TMEM132A (transmembrane protein 132A)
- TRIM13 (tripartite motif containing 13)
- UBQLN2 (ubiquilin 2)
- URI1 (URI1 prefoldin like chaperone)

Down-regulated or lower (94):
ABCA5, ABCA6, ACRV1, ACTL8, ACYP2, ADAMTS7, ADCK2, ADK, AIMP2, AKR1B1, ALX3, AMACR, ANKRA2, ANXA10, ANXA11, AP1S1, AP1S2, APBB2, API5, APOA1, ARFRP1, ARMC9, ASIC2, ATG12, ATP2C1,
ATP8B2, BAHCC1, BBIP1, BBS7, BCLAF1, BHLHE40, BRAP, BRCA2, CA5BP1, CARMIL1, CCND3, CCNF, CD164, CD68, CDC14B, CDH17, CHMP1B, CHMP6, CLDN7, CLPTM1, CNPY2, COL10A1, CTTN, CXCR1, CYP2A7,
DAXX, DCAF8, DDX60, DGCR11, DNAL4, DOCK5, DPY19L2P2, DRAM1, EED, EIF6, EMC8, EPAS1, ERAP1, FAIM, FAM13A, FAM149B1, FAM153A, FDFT1, FTCD, GFI1B, GNAS, GNL3L, GYG2, HNRNPAB, HOMER2,
HS3ST1, ICE1, IREB2, ISL1, KLHL21, LHX1, NPR2, OR7C1, PRPF18, RAC2, SESN1, SH3BP5, SPAG7, SZRD1, TFAP2A, TMEM97, UTP25, XBP1, ZSCAN12
